# SARS-CoV_24Hour_23935999_GSE47960

Organism: Homo sapiens
Source: Harmonizome dataset GEO Signatures of Differentially Expressed Genes for Viral Infections
Set type: virus perturbation
Association: gene-virus associations by differential expression of gene following viral infection
Measurement: gene expression by microarray

Increased expression (300):
CACTIN, SNRNP70, ESRRA, ABCF3, PTPA, ZNF275, JMJD6, ATG4B, SF3B4, CHD8, HMOX1, ZNF592, EEF1AKMT3, HAUS3, MAGEF1, SIRPB1, GBF1, CHAF1A, DNAJA3, ENGASE, MRTFA, GPRASP2, PGGHG, PUF60, PANK4,
TNFRSF21, TRIM41, SEC13, BAG3, PURB, CASKIN1, NBPF11, B4GALT3, SLC29A2, ARIH2, ZBTB17, SPNS1, HEXIM2, MTCL2, SIRT7, SHISA5, STXBP2, KHDRBS1, SOCS1, KLF3, CHRNB1, PRRC2A, MFN2, EXOC3, SART3,
TMEM8B, KIAA0930, ZFP36L1, NLGN2, PRRC2C, RAD23B, UBAP1, NEURL4, MARCHF9, FAM53B, KEAP1, MAP7D1, EYA2, RMND5B, RNF114, HSD17B1, ACSF2, ITGA7, ATAD3B, GRK6, ATP6V0CP3, IGF2R, MYO18A, TSEN54, PCGF3,
IRF3, MCMBP, TTC32, SPATA20, XPO6, UBQLN4, CCDC85C, SPNS2, MAP4K2, C1orf159, C2CD2, CGN, UPRT, AGER, SMIM10L2B, ZFAT, ZSWIM9, LGALS9, GOLGA8A, MAPKAP1, ST14, COL18A1, ATG16L2, RNF44, RNASEK,
SH2B1, MED24, TRA2B, NECTIN2, SLC4A2, SLC38A10, MTG1, NPC1, CDK16, CAMK2G, MLLT6, RTL10, GAR1, TICAM1, TBC1D24, TBL1X, BLCAP, CXCL16, ATAD3A, SCNN1A, ARAP3, FBLN1, APMAP, ADCY6, BTBD2,
CLN3, DDX56, ATXN7L3, VSIR, MADD, ACE, SYTL1, MPZL1, IGSF9, DDR1, SAP130, AGAP3, TOLLIP, BSDC1, SND1, SYDE1, NPTXR, GTF2IRD1, SASH1, TRIP6, TRMT1, DHRS11, TAF1C, ITPR3, RCCD1,
KDM5B, MSL1, AEBP2, FAM193A, CPNE1, PABPN1, BBC3, CDK9, ALS2CL, TACC1, UBE2Q1, MGAT1, VMP1, NISCH, CLTA, NBPF3, INS, ST7-AS1, ULK3, NPDC1, HERC2P2, RNF208, MRPS2, ARF1, PTPN18,
TNFRSF1A, ABCC10, RTL8A, TBC1D9B, SYT17, LMF2, CNP, FAM234A, ZNF274, AQP3, CNTROB, OGFOD3, C16orf86, EYA4, SAFB2, ZNF574, MST1, EBF4, PKP4, GPX4, ALOX12, RTL8C, MEN1, SIRT3, MTHFR,
LITAF, MXD4, SFSWAP, UBE2I, PTPN6, RBSN, FAM120C, ANKRD11, EGR1, ASIC3, CDYL, WDR45, FRMD8, RNF220, CCDC6, TMEM132A, SUGP2, EXOC7, SCRIB, NHERF1, HVCN1, TMEM109, INO80E, NPEPL1, DEAF1,
PIM1, HNRNPUL1, BORCS6, NR4A1, FGF22, CCNL2, MCM8, MLF2, EIF2AK3, EMC8, NCDN, AMBRA1, PDK2, BRAT1, IRF2BPL, CBX7, IER2, BCL2L11, TCFL5, CARD6, CLDN7, TNFRSF25, TRIM62, PMPCB, UBE2R2,
OPA3, NMT1, E2F4, APBB3, ZBTB22, GEMIN4, PLXNB2, POU2AF1, EP300, COX7C, CDR2L, ABHD12, CSNK2A2, TXNL1, RANBP9, ZMYND15, TMC6, DENND6A, MAP3K3, PTPRCAP, CNPY3, PLCXD1, RRP7BP, HIP1R, OTX1,
TRIM11, PRRX2, ESPN, CSK, KIRREL1, KDSR, GSTT2, WIPF2, MSTO1, KIF1C, TRIM66, PRKCD, PTPRF, EIF4EBP2, BRD3, HSPB1, FERMT1, WBP2, HGS, RERE, TBC1D22B, RNF10, ZNRF1, LZTR1, UBAP2

Decreased expression (300):
ZC3H11A, C17orf75, STAM2, THAP1, XRN2, ERAP2, PPP4R3B, YWHAE, AIG1, G2E3, PEX7, SECISBP2L, TMEM242, NMT2, ISCA2, BPIFA1, RAD17, SLC30A9, ZNF326, BNIP3L, TGDS, HEATR1, BTBD1, ZNF354A, AP1G1,
SPDL1, NAA16, DDX24, SUPT16H, SLC25A13, ZNF267, PIGA, DYNC1I2, CWF19L1, SLC30A7, COPS3, ALG10, MED14, XRN1, SMC6, TCEANC2, MCUB, PEX12, LDAH, TRAPPC11, GEMIN2, SNRPA1, RARS2, FGGY, CYB5R4,
DST, DDX21, BEX3, PSMD12, RLIM, EPRS1, MRPS21, RNMT, VPS41, CHD1L, BBS7, SRPK2, IRF6, KLHL12, GSDME, FRK, ZNF780A, VAMP3, COPB1, ZNF24, ANKRA2, BUD13, DDX23, EXOC4, CNOT10,
ERBIN, RSU1, PAFAH1B2, NRIP1, ZNF473, HTATIP2, MMADHC, SLC35D1, CHCHD3, HSPE1, C5orf22, PDCL, GEMIN6, MSANTD4, FBXO7, RBM4B, ZNF229, CALU, GABPB1-AS1, GCC2, TMEM230, HLA-DMB, CDC14C, CDC50A, INTS4,
TRIP12, MAPK8, CGRRF1, DOP1A, POLR3B, MTMR6, FASTKD2, OBI1, DDX3X, CYTH4, ACOT9, G3BP2, SETD3, KHDC1, H2BC10, CCT8, RLF, IARS1, MRPL58, IMPACT, DDX52, XPO4, PRKAB2, GEMIN8, SECISBP2,
ZNF322, RPS6KC1, DHX32, GNL2, SETX, ZNF2, NEMF, TRMT61B, PSMC1, COPB2, POLR2B, UTP15, PIGK, C3orf38, KATNA1, NUDT7, MOSPD2, ANKRD20A8P, SDHAF3, ATRAID, HLA-DRB4, ZNF410, SMN1, VEZT, MRPL20,
ATF6, CLN5, ATP10D, DPH3, SDE2, FANCI, CCDC127, RBM45, LYSET, NUDCD1, SNRPB2, C2orf76, PSMD14, APTX, CWC27, MICU1, RWDD4, NBAS, SEL1L, NIT2, PSMD1, ADIPOR1, CCDC112, LOC100287049, POLR1C,
GTF2H3, ADGRF1, CTNNBL1, ZNF25, RNF14, UTP25, PPP6R3, ERCC4, ATG7, IYD, PRP4K, ARK2N, TM2D1, PPP1CB, SOAT1, IMMP1L, ZNF79, USP48, SUGT1, SRSF10, CKAP5, UTP18, TBL1XR1, UBE2L3, LOC100289230,
JOSD2, PYROXD1, TMEM60, UBE2N, COX16, ERI1, VAPA, H2BC14, MINDY3, LRRC57, C14orf119, YIPF4, PEX11A, MRPL39, PTK2, FBXO4, RPL36AP40, SPRTN, TUBB, MTX2, FBXL4, RNF8, DCTN4, SDR42E1, AGPAT5,
IGIP, GPAM, FNTA, CDC73, ZNF438, LMAN1, PPP4R1, GALNT1, RAB31, PPP2R5C, PREPL, MRPL51, MPLKIP, PDCD10, GPR180, ARPP19, NRAS, HLA-DRA, GSKIP, TUBA1C, ATXN3, SEC23B, CSTF2T, EXOSC10, RPA2,
MOB1A, WDCP, NIPSNAP2, SNX24, ME2, PEX2, DPH3P1, DDX20, TMED7, NUP107, PEX11B, SINHCAF, EEF1AKMT1, GSPT1, ZNF17, UBE2D3, MTFR1, KNTC1, NOP10, MED31, PRPSAP2, CRLS1, TMX4, NDUFS5, TFPT,
PRDX4, IWS1, LOC100506990, RAB3GAP2, VPS8, METAP2, FLVCR1-DT, CYP20A1, TP53TG1, GTF3C6, H2BC17, HNRNPK, RAB2B, SESN1, ITGB1BP1, CEP43, TRIQK, ENTPD7, IFNA16, H2BC12, SUPT3H, NUP205, SNX7, ARID4B, RABGAP1L

Study: GSE47960
Link: http://www.ncbi.nlm.nih.gov/geo/query/acc.cgi?acc=GSE47960
